Experiment: SRF KO MOUSE GSE7412 CREEDSID GENE 1238 DOWN
Species: Mus musculus (genes given as human orthologs)
Database: ChEA3 benchmark signatures
Content: genes that go down after a single transcription factor is knocked out, knocked down or overexpressed (GEO study)

Genes (212):
ACP5, ACTB, ACTG1, ACTR2, AHSA2P, AKNA, ALKBH5, ANP32B, AP1G2, AP1M1, APOE, ARHGDIB, ARPC2, ARPC3, ATF4, ATP5MC2, ATP5MF, ATXN7L3, BACH2, CAPNS1, CBX4, CCNL1, CCR7, CCT6A, CD19,
CD2, CD37, CD74, CD79A, CD83, CDT1, CERK, CFL1, CHCHD10, CHCHD2, CHMP5, CNN2, CNP, CORO1A, COTL1, CTCF, CTSE, CTSZ, CXCR4, CYTIP, DMAC2, DNAJA1, DNAJB1, DNAJC8, DOK3,
DTX1, DUSP2, DYNLL1, EEF1B2, EEF1G, EEF2, EGR1, EIF1, EIF3F, ELOVL5, FAM53C, FBL, FBXO38, FGD2, FOS, FTH1, GABARAP, GIMAP1, GIMAP4, GIMAP6, GLIPR1, GLTP, GNAS, GNPAT, GPX1,
GRIPAP1, GRK6, GSTM4, GSTP1, H3-3B, HEXA, HSP90AA1, HSP90AB1, HSPA5, HSPA8, HSPH1, IER2, IRF4, IRS2, ITGB7, JUN, JUNB, JUND, KLF2, KLF4, KLF6, KMT2E, LAT2, LDB1, LRP10,
LSP1, LTB, MALAT1, MAT2A, MBNL1, MEPE, MTX1, MYL12A, NDUFA13, NOP53, NPM1, NR1H2, NR4A1, NRROS, PABPC1, PABPN1, PCBP1, PCBP2, PDIA3, PICALM, PLAC8, PLAUR, PLTP, POP7, PPDPF,
PPP1R15A, PRDX6, PTMA, PUF60, PYHIN1, RABAC1, RACK1, RGS1, RHOB, RHOQ, RPL11, RPL13, RPL18, RPL23, RPL26, RPL27A, RPL28, RPL37A, RPL38, RPL4, RPL5, RPL7A, RPL8, RPLP1, RPLP2,
RPS11, RPS13, RPS15, RPS2, RPS23, RPS25, RPS26, RPS27, RPS28, RPS3, RPS4X, RPS5, RPS8, RPSA, RSBN1, SELENOP, SELENOW, SERINC3, SFR1, SIPA1, SIRT7, SLA, SLTM, SNRNP70, SNX20,
SP100, SPIB, SQSTM1, STAT4, STK10, STK17B, STT3B, SUB1, TAF10, TGFB1, TIMM8B, TLE5, TMA7, TMCO1, TMPPE, TMSB4X, TNFRSF13C, TNKS2, TPM4, TRA2B, TRIM25, TSC22D3, TUBA4A, UBA52, UBC,
UNC119B, UQCRB, UVRAG, VARS1, VASP, VIM, YPEL3, ZBTB7A, ZFP36, ZFP36L1, ZFP36L2, ZMYND8
